BRD-K41859756_-666_MCF7_6.0_h_10.0_um
Homo sapiens, Harmonizome dataset LINCS L1000 CMAP Signatures of Differentially Expressed Genes for Small Molecules

Set type: small molecule perturbation
Association: gene-small molecule associations by differential expression of gene following small molecule perturbation
Measurement: gene expression by L1000 assay

Increased expression (125):
SLC33A1, DNAJC3, UBXN4, MYDGF, ATP2A2, HSPA5, PPIB, MAGT1, ARL1, NUPR1, GOLIM4, KDELR2, CRELD2, TXNIP, LOX, GFPT1, FAM114A1, PDIA4, COL5A1, CRISPLD2, ARMCX3, SPEN, SPCS3, ASNS, NUCB2,
HSPA6, HYOU1, DERL2, SSR1, 1060P11.3, MAP1B, SLC35B1, KDELR3, JUN, SEC24D, SAR1B, SAT1, TXNDC15, CAPN6, TMEM214, ERP29, ARF4, HSPA13, SLC1A4, P4HB, HSPH1, DNAJC10, FNDC3B, COL11A1, EPRS1,
FKBP14, KCTD5, DNAJB9, CREB3L2, GLRX, SEC61B, MFAP5, SEC63, GORASP2, TCN1, PRRC1, SERPINH1, CALU, ABHD4, HSPA1A, CALR, SLC30A5, PJA2, PDIA6, SLC39A14, FKBP11, P4HA2, MANF, PDIA3, HERPUD1,
PLAUR, FICD, FOLR1, WIPI1, SEL1L, SRPRB, DNAJB1, RAD9A, SLC7A11, HSP90B1, TMEM39A, UAP1, TGFBI, DDIT4, MBNL2, B4GALT4, PERP, CKAP4, CALD1, HMOX1, HSPE1, SDC2, SDF2L1, EAF2, MLEC,
CDK2AP2, MAP1LC3B, SEC31A, PGM3, EDEM1, SUCO, TIMP3, MAPKAPK5, TMED2, DDIT3, SARAF, CANX, RRBP1, LIPA, HSPD1, SERP1, COPA, AARS1, TMED7, UGT2B17, TMEM45A, SPARC, UFM1, SLC2A10, EIF2AK3

Decreased expression (26):
- ADGRF5 (adhesion G protein-coupled receptor F5)
- BAMBI (BMP and activin membrane bound inhibitor)
- C7 (complement C7)
- FABP5 (fatty acid binding protein 5)
- GNAS (GNAS complex locus)
- IFITM1 (interferon induced transmembrane protein 1)
- KYNU (kynureninase)
- MT2A (metallothionein 2A)
- MYBL1 (MYB proto-oncogene like 1)
- MYC (MYC proto-oncogene, bHLH transcription factor)
- NFKBIA (NFKB inhibitor alpha)
- NPY1R (neuropeptide Y receptor Y1)
- NRIP1 (nuclear receptor interacting protein 1)
- OLFM1 (olfactomedin 1)
- PDGFA (platelet derived growth factor subunit A)
- PDGFRA (platelet derived growth factor receptor alpha)
- POLE2 (DNA polymerase epsilon 2, accessory subunit)
- PRKAR2B (protein kinase cAMP-dependent type II regulatory subunit beta)
- PTGDS (prostaglandin D2 synthase)
- RARRES2 (retinoic acid receptor responder 2)
- RFTN1 (raftlin, lipid raft linker 1)
- SMAD1 (SMAD family member 1)
- TFAP2B (transcription factor AP-2 beta)
- TFPI2 (tissue factor pathway inhibitor 2)
- TIPARP (TCDD inducible poly(ADP-ribose) polymerase)
- ZFP36L2 (ZFP36 like 2 zinc finger CCCH-type)
